Set: Ralimetinib dimesylate_Hs 766T
Species: Homo sapiens
Database: Harmonizome dataset Tahoe Therapeutics Tahoe 100M Perturbation Atlas
Description: Ralimetinib dimesylate perturbation in Hs 766T cell line (Tahoe Therapeutics)
Set type: drug perturbation
Association: gene-drug perturbation associations by differential expression of gene following drug perturbation
Measurement: gene expression by RNA-seq

Increased expression (100):
- PRELID2 (PRELI domain containing 2)
- MEF2A (myocyte enhancer factor 2A)
- ENO1 (enolase 1)
- DHRS3 (dehydrogenase/reductase 3)
- GPRC5A (G protein-coupled receptor class C group 5 member A)
- MYOF (myoferlin)
- RIN2 (Ras and Rab interactor 2)
- NRG1 (neuregulin 1)
- HSD17B2 (hydroxysteroid 17-beta dehydrogenase 2)
- FOXP1 (forkhead box P1)
- CLU (clusterin)
- KMT2E (lysine methyltransferase 2E (inactive))
- NFAT5 (nuclear factor of activated T cells 5)
- CEMIP (cell migration inducing hyaluronidase 1)
- ITGA2 (integrin subunit alpha 2)
- ZNF292 (zinc finger protein 292)
- UACA (uveal autoantigen with coiled-coil domains and ankyrin repeats)
- RPS12 (ribosomal protein S12)
- ITGA6 (integrin subunit alpha 6)
- ASPH (aspartate beta-hydroxylase)
- METTL15 (methyltransferase 15, mitochondrial 12S rRNA N4-cytidine)
- KIAA1217 (KIAA1217)
- KTN1 (kinectin 1)
- HSP90AB1 (heat shock protein 90 alpha family class B member 1)
- HSP90AA1 (heat shock protein 90 alpha family class A member 1)
- PDLIM1 (PDZ and LIM domain 1)
- ANGPTL4 (angiopoietin like 4)
- BCKDHB (branched chain keto acid dehydrogenase E1 subunit beta)
- SRRM2 (serine/arginine repetitive matrix 2)
- RPS3 (ribosomal protein S3)
- MYO10 (myosin X)
- PLAT (plasminogen activator, tissue type)
- TNFRSF10D (TNF receptor superfamily member 10d)
- AKAP9 (A-kinase anchoring protein 9)
- CAMK2D (calcium/calmodulin dependent protein kinase II delta)
- DOCK5 (dedicator of cytokinesis 5)
- PLEKHA1 (pleckstrin homology domain containing A1)
- ANKH (ANKH inorganic pyrophosphate transport regulator)
- DOK5 (docking protein 5)
- YEATS2 (YEATS domain containing 2)
- OGA (O-GlcNAcase)
- SERINC3 (serine incorporator 3)
- PLAC8 (placenta associated 8)
- SOX7 (SRY-box transcription factor 7)
- NR3C1 (nuclear receptor subfamily 3 group C member 1)
- PDK3 (pyruvate dehydrogenase kinase 3)
- PPFIBP1 (PPFIB scaffold protein 1)
- TOP2A (DNA topoisomerase II alpha)
- CAPRIN2 (caprin family member 2)
- RPL21 (ribosomal protein L21)
- SMYD3 (SET and MYND domain containing 3)
- B2M (beta-2-microglobulin)
- TPM3 (tropomyosin 3)
- HNRNPU (heterogeneous nuclear ribonucleoprotein U)
- TGM2 (transglutaminase 2)
- ARHGAP29 (Rho GTPase activating protein 29)
- LUC7L3 (LUC7 like 3 pre-mRNA splicing factor)
- P4HA1 (prolyl 4-hydroxylase subunit alpha 1)
- AVL9 (AVL9 cell migration associated)
- CDK19 (cyclin dependent kinase 19)
- CTNND1 (catenin delta 1)
- USP47 (ubiquitin specific peptidase 47)
- PTPN1 (protein tyrosine phosphatase non-receptor type 1)
- KIAA0040 (KIAA0040)
- TNRC6A (trinucleotide repeat containing adaptor 6A)
- NPEPPS (aminopeptidase puromycin sensitive)
- OSBPL6 (oxysterol binding protein like 6)
- GATA6 (GATA binding protein 6)
- C4BPB (complement component 4 binding protein beta)
- SPATS2L (spermatogenesis associated serine rich 2 like)
- HERC3 (HECT and RLD domain containing E3 ubiquitin protein ligase 3)
- CD47 (CD47 molecule)
- SET (SET nuclear proto-oncogene)
- MBD5 (methyl-CpG binding domain protein 5)
- BCL2L1 (BCL2 like 1)
- ANLN (anillin, actin binding protein)
- FOXO1 (forkhead box O1)
- NEK7 (NIMA related kinase 7)
- REV3L (REV3 like, DNA directed polymerase zeta catalytic subunit)
- PARP4 (poly(ADP-ribose) polymerase family member 4)
- JAG1 (jagged canonical Notch ligand 1)
- FHIP1A (FHF complex subunit HOOK interacting protein 1A)
- SLTM (SAFB like transcription modulator)
- MNAT1 (MNAT1 component of CDK activating kinase)
- MBNL1 (muscleblind like splicing regulator 1)
- ZNF148 (zinc finger protein 148)
- SYNJ2 (synaptojanin 2)
- SKAP2 (src kinase associated phosphoprotein 2)
- HDAC8 (histone deacetylase 8)
- SPATS2 (spermatogenesis associated serine rich 2)
- EGLN1 (egl-9 family hypoxia inducible factor 1)
- PDGFB (platelet derived growth factor subunit B)
- LIMA1 (LIM domain and actin binding 1)
- ATRX (ATRX chromatin remodeler)
- ANO6 (anoctamin 6)
- PLEC (plectin)
- SLC25A37 (solute carrier family 25 member 37)
- PTPN13 (protein tyrosine phosphatase non-receptor type 13)
- LOXL2 (lysyl oxidase like 2)
- SLC45A4 (solute carrier family 45 member 4)

Decreased expression (100):
CD55, GAPDH, TIMP3, LMO7, PALM2AKAP2, HSPA5, PDLIM5, NDRG1, INTS6, S100A10, H1-0, POTEF, HERC4, SLC35F3, LOC112694756, KCNMA1, ALCAM, PLS3, PHLDB2, AHNAK, ANXA2, EXT1, ZSWIM6, PALLD, LAMC2,
RCOR1, ANO1, HSP90B1, GRB10, GNB1, TMSB10, IGF2, PSD3, ANXA1, RIGI, PPDPF, PTMA, IARS1, RALY, MARCKS, RPS21, ARF1, RASAL2, MTSS1, RPL8, ABL2, STC1, ACTN4, TMSB4X, WASF2,
RAP1B, CD44, TPT1, DDX60L, RAB2A, ABTB2, SQLE, CANX, GNAS, SULF2, ACTG1, BCAR3, FBXO11, CDH11, MT1X, UBC, EMP1, RABGEF1, BRIP1, HMGA2, SQSTM1, SPAG9, DGKH, RBM39, THSD4,
ADAMTS6, HSPG2, RPLP1, THBD, HIVEP1, RRBP1, PODXL, CLIC4, COPA, MDK, MBOAT2, RAB7A, IL1RAPL1, GUK1, UFM1, TM4SF1, GFPT1, EGR1, RAI14, EZR, SETX, PICALM, HMGA1, COPB1, MAP1LC3B
